Set: CPC012 SKB 24H-BRD-K87909389-10.0
Species: Homo sapiens
Database: Enrichr library LINCS L1000 Chem Pert
Set type: genes differentially expressed after treatment with a drug or compound
Resource: https://clue.io/

Up-regulated or higher (51):
ADCY9, ADRA1A, AGER, AHCYL2, ANAPC5, ANGPT2, ANXA2P2, ASB4, ATP2A3, ATP6V0C, BBIP1, BCKDHB, CBLB, CDC16, CDK10, CXCR3, DICER1, DNPH1, DYNC1LI2, ECEL1, ELK4, ETF1, EVI5, FGF14, HUNK,
HUS1, IGF2R, IGHM, IL16, ITCH, ITGA2B, ITGB4, KIF22, KRT5, LHCGR, LMX1B, MPP3, OGT, PMM2, PREPL, PRL, PTMA, PTPRJ, SEC63, SMARCA4, TBC1D1, TM4SF1, TMPRSS3, TNFRSF25, TRPM3,
UTP14A

Down-regulated or lower (51):
- AMPD3 (adenosine monophosphate deaminase 3)
- HFE (homeostatic iron regulator)
- PLXNA1 (plexin A1)
- PSMD2 (proteasome 26S subunit ubiquitin receptor, non-ATPase 2)
- GLP2R (glucagon like peptide 2 receptor)
- GDPD5 (glycerophosphodiester phosphodiesterase domain containing 5)
- CANX (calnexin)
- FBXL6 (F-box and leucine rich repeat protein 6)
- HDAC6 (histone deacetylase 6)
- SCP2 (sterol carrier protein 2)
- ADH7 (alcohol dehydrogenase 7 (class IV), mu or sigma polypeptide)
- SIKE1 (suppressor of IKBKE 1)
- ASPH (aspartate beta-hydroxylase)
- CIB2 (calcium and integrin binding family member 2)
- IFNA2 (interferon alpha 2)
- EML3 (EMAP like 3)
- BNIP3L (BCL2 interacting protein 3 like)
- CCZ1 (CCZ1 vacuolar protein trafficking and biogenesis associated)
- ZNF783 (zinc finger protein 783)
- CNOT4 (CCR4-NOT transcription complex subunit 4)
- SRC (SRC proto-oncogene, non-receptor tyrosine kinase)
- SOX11 (SRY-box transcription factor 11)
- CENPC (centromere protein C)
- LIPA (lipase A, lysosomal acid type)
- CDC14B (cell division cycle 14B)
- CEP85 (centrosomal protein 85)
- SSTR3 (somatostatin receptor 3)
- SH3BP5 (SH3 domain binding protein 5)
- GLI2 (GLI family zinc finger 2)
- PLEKHH3 (pleckstrin homology, MyTH4 and FERM domain containing H3)
- CALM1 (calmodulin 1)
- CA12 (carbonic anhydrase 12)
- ASIC3 (acid sensing ion channel subunit 3)
- GABRA4 (gamma-aminobutyric acid type A receptor subunit alpha4)
- SGCB (sarcoglycan beta)
- ADH5 (alcohol dehydrogenase 5 (class III), chi polypeptide)
- PHGDH (phosphoglycerate dehydrogenase)
- CCR9 (C-C motif chemokine receptor 9)
- HSD17B11 (hydroxysteroid 17-beta dehydrogenase 11)
- AURKA (aurora kinase A)
- PTK2B (protein tyrosine kinase 2 beta)
- ZNHIT6 (zinc finger HIT-type containing 6)
- CA4 (carbonic anhydrase 4)
- MUC1 (mucin 1, cell surface associated)
- SRPK3 (SRSF protein kinase 3)
- ZNF79 (zinc finger protein 79)
- IARS2 (isoleucyl-tRNA synthetase 2, mitochondrial)
- ZNHIT2 (zinc finger HIT-type containing 2)
- GRB10 (growth factor receptor bound protein 10)
- PLK1 (polo like kinase 1)
- IKBKE (inhibitor of nuclear factor kappa B kinase subunit epsilon)
